Gene set: Interleukin-15_mouse_CD8+ T cells_GDS1030_ligand:229
Species: Mus musculus
Database: Enrichr library Ligand Perturbations from GEO
Study: GDS1030
Set type: genes differentially expressed after treatment with a ligand
Resource: http://www.ncbi.nlm.nih.gov/geo/

Up-regulated or higher (296):
Rab5if, 1200015M12Rik, Arln, Aopep, Resf1, 3930401B19Rik, Morf4l1-ps1, Aars1, Acat2, Actb, Actg1, Actr2, Actr3, Adam19, Adipor2, Ahsa1, Anp32b, Arap2, Arhgdia, Arhgdib, Arid5a, Arl4c, Arl6ip1, Arpc3, Arpc5,
Atf4, Atp11b, Atp1b3, Atp5f1a, Atp5f1b, Atp5pd, AW112010, B2m, Banf1, BC031181, Bcl2, Btf3, C1qbp, Capza1, Casp8, Ccnd2, Ccnd3, Cct2, Cct5, Cct6a, Cd47, Cd48, Cd8a, Chic2, Cish,
Cks2, Cmtm6, Cndp2, Coro1a, Cox6b1, Cox6c, Cox7a2, Crem, Crlf3, AIM1, Ctla2a, Ctsc, Cyb5a, Cycs, Cyfip2, Cyrib, D16Ertd472e, Dennd5a, Dip2b, Drc1, E430024C06RIK, Ecm1, Eef1a1, Eef1b2, Eef1g,
Eeig1, Eif2s3x, Eif4a1, Eif5a, Eno1b, Etfbkmt, Fkbp1a, G3bp1, Gaa, Gab3, Gapdh, Gars1, Gbp2, Gbp6, Gbp7, Ghitm, Gimap1, Gimap3, Gimap4, Gimap6, Gimap7, Glipr2, Gm10269, Gm16374, Gm4076,
Gm9790, Gramd4, Gzma, Gzmb, H2az1, H3f3a, Hmga1b, Hnrnpab, Hprt1, Hsp90aa1, Hsp90ab1, Hspa8, Hspd1, Iars1, Ier2, Ifi35, Ifi47, Ifngr1, Igfbp4, Igtp, Ikzf1, Il2rb, Il4ra, Ipo7, Irf1,
Irgm2, Itk, Itpkb, Jund, Kat2b, Kdm3a, Klf2, Klf3, Klhdc2, Larp1, Lcp2, Ldha, Leprotl1, Lfng, Lgals1, LOC100503721, LOC381765, Lsm4, Lta4h, Ltb, Ly6c1, Ly6a, Lyst, Macroh2a1, Mbd2,
Mcl1, Metap2, Mif, Mov10, Mrtfa, Ms4a4b, Ms4a4c, Ms4a6b, Msn, Mthfd2, Myc, Myl12b, Nabp1, Naca, Nars1, Ncoa3, Ndufa1, Ndufs6, Ngly1, Nin, Nkg7, Nme2, Nol6, Nop10, Nsfl1c,
Nt5e, Nup153, Oaz1, Oaz1-ps, Pcbp1, Pcna, Pdcd6, Pfn1, Phgdh, Picalm, Pik3cd, Pim2, Plac8, Pole2, Ppa1, Ppia, Ppp1ca, Ppp1cc, Ppp4c, Prdx1, Prkar1a, Prkcq, Psma2, Psma4, Psma7,
Psmb10, Psmb5, Psmb8, Psme1, Ptbp1, Rab8a, Rack1, Rae1, Ran, Rbm3, Rbm7, Rexo2, Rgs1, Ripor2, Rnaset2a, Rnf19b, Rnu7, Rpl10, Rpl11, Rpl12, Rpl13a, Rpl15, Rpl17-ps9, Rpl19, Rpl22,
Rpl24, Rpl27a, Rpl3, Rpl35a, Rpl38, Rpl7a, Rplp1, Rps14, Rps23, Rps25, Rps26, Rps27rt, Rps3, Rps5, Rps7, Rras2, Runx3, Rwdd1, S100a13, Samhd1, Saraf, Sdf4, Sdhd, Selenof, Selplg,
Sema4a, Sema4d, Septin9, Sh3bp1, Sh3bp5, Slamf6, Slc25a5, Slc30a4, Slc38a2, Slc7a5, Slfn1, Slfn2, Snhg8, Snrpb, Snrpe, Snx3, Socs1, Socs3, Srm, Sub1, Tbca, Tcl1b3, Tcp1, Tec, Tecpr1,
Tgfbr2, Tgtp1, Thy1, Tmsb4x, Tnfrsf18, Tnfsf8, Tnks2, Tpm4, Tuba1a, Tuba1b, Txk, Txn1, Uba1, Vdac2, Vim, Vps37b, Wdr1, Wdr82, Ywhaz, Chchd2l2, Zfp281

Down-regulated or lower (304):
1200016E24RIK, 2700079J08Rik, 4833420G17Rik, Abca7, Ablim1, Acod1, Acot9, Actn1, Adamts10, Adcy7, Adgre5, Adk, Ap3d1, Arhgap45, Arhgap9, Arhgef1, Arhgef18, Arrb2, Atp1a1, Atp5me, Atp6ap1, Atp6v1d, Atxn7l3, B4galnt1, Basp1,
BC005537, BC094435, Bcl2a1a, Bcl9l, Brd2, Bri3, Btg2, C79468, Calr, Ccnl1, Cd28, Cd3d, Cd52, Cd7, Cd74, Cd83, Cd96, Cdk11b, Celf2, Cerk, Chkb, Ciao2b, Cited2, Clint1, Clk1,
Clk3, Clptm1, Cmip, Cnn2, Cnppd1, Coro1b, Cox14, Cpsf4, Cpsf7, Crip1, Cst3, Ctsd, Cxcr4, Cyba, Dap, Ddx17, Dek, Dgka, Dgkz, Dnajb2, Dnajc7, Dnajc8, Dock2, Dusp2, Dync1h1,
Eif3f, Eif3k, Eif4a2, Eif4h, Emb, Emp3, Epc1, Epsti1, Ero1a, Evl, Fam13b, Fam193b, Fau, Frmd8, Fryl, Fth1, Fxyd5, Fyb1, Gdi2, Gm10335, Gm10709, Gm12481, Gm12508, H3f5, Gm13430,
Ubb-ps, GM19974, GM20253, Gm2710, Gm3150, Gm5526, Gm6402, Gnpat, Gpsm3, Gramd1a, Gramd2b, Gtf2i, H2-Aa, H2-Ab1, H2-Eb1, H2-L, H2-Q6, Hnrnph1, Hp1bp3, Hpcal1, Ighm, Igkj1, Igkv8-30, Ikbke, Il16,
Il7r, Iqgap1, Iscu, Itgae, Itm2b, Jak1, Kdelr1, Kdm2b, Klrd1, Kmt2a, Kxd1, Laptm4a, Laptm5, Larp4b, Lat, Lck, Lef1, Lgals3, Limd2, LOC100044627, LOC100503055, LOC630855, Lpcat1, Lpxn, Lsm7,
Malat1, Man2c1, Mast3, Mdh2, Mir142, Mndal, Mpeg1, Mrpl24, Myb, Mycbp2, Myh9, Mylip, Myo9b, Nap1l4, Neat1, Nfkbia, Nlk, Npc2, Npepl1, Npepps, Numa1, Nxf1, Odc1, Oga, Otulinl,
Pabpn1, Pacs2, Padi2, Paip2, Patj, Pbxip1, Pcbp2, Pde2a, Pde7a, Phf21a, Pisd, Pitpnm1, Pnpla7, Prdx6, Psap, Ptma, Ptp4a2, Ptpn18, Ptprc, Ptprcap, Pttg1, Ifi209, Rab8b, Rabac1, Raly,
Ramp3, Ranbp10, Rela, Relb, Retreg2, Rflnb, Rgcc, Rgs10, Rhob, Rhog, Rnf145, Rnf167, Rp9, Rpa1, Rpl14, Rpl14-ps1, Rpl17-ps10, Rpl18, Rpl21, Rpl23a, Rpl26, Rpl31-ps12, Rpl34, Rpl35, Rpl36,
Rpl36a, Rpl37a, Rpl39, Rpl41, Rpl7, Rplp2, Rps10, Rps11, Rps13, Rps15, Rps17, Rps6-ps4, Rps8, Rpsa, S100a10, S100a11, Sash3, Satb1, Scamp3, Selenop, Selenow, Sesn1, Sh3bgrl3, Sh3kbp1, Shisa5,
Sidt2, Slc12a7, Slc20a1, Slc25a3, Slc28a2, Smad4, Smap2, Smc4, Smim14, Snrpg, Sp3, Spata13, Spns1, Sqstm1, Srsf5, Ss18, St6gal1, Stk38, Sugt1, Sumo2, Sun2, Supt5, Taf1c, Tbcb, Tcf7,
Tdrp, Tent5c, Tgif1, Tmem71, Tmem80, Tmsb10, Tnfaip3, Tnip1, Tob1, Tpr, Tprg1l, Traf1, Trav9d-3, Tsc22d1, Ttc28, Tubb5, Ubc, Ubr4, Ugcg, Utp4, Vcp, Vdac3, Vps4b, Wasf2, Xlr4c,
Ypel3, Zfp36l1, Zfp36l2, Zmiz2
